# BRD-K02708799_GSK-1059615_HME1_24_h_3.33_um

Organism: Homo sapiens
Source: Harmonizome dataset LINCS L1000 CMAP Signatures of Differentially Expressed Genes for Small Molecules
Set type: small molecule perturbation
Association: gene-small molecule associations by differential expression of gene following small molecule perturbation
Measurement: gene expression by L1000 assay

Increased expression (93):
- 1060P11.3
- ABCA1 (ATP binding cassette subfamily A member 1)
- ABHD4 (abhydrolase domain containing 4, N-acyl phospholipase B)
- ACKR3 (atypical chemokine receptor 3)
- ALDH6A1 (aldehyde dehydrogenase 6 family member A1)
- ANKRD36B (ankyrin repeat domain 36B)
- ATF4 (activating transcription factor 4)
- ATP8A1 (ATPase phospholipid transporting 8A1)
- BTG1 (BTG anti-proliferation factor 1)
- CAMLG (calcium modulating ligand)
- CDK5RAP3 (CDK5 regulatory subunit associated protein 3)
- CEMIP (cell migration inducing hyaluronidase 1)
- CFB (complement factor B)
- CFD (complement factor D)
- CLDN3 (claudin 3)
- CLEC7A (C-type lectin domain containing 7A)
- COL3A1 (collagen type III alpha 1 chain)
- COL8A2 (collagen type VIII alpha 2 chain)
- CTDSP2 (CTD small phosphatase 2)
- DENND2D (DENN domain containing 2D)
- DIAPH2 (diaphanous related formin 2)
- DNAJB2 (DnaJ heat shock protein family (Hsp40) member B2)
- EGFR (epidermal growth factor receptor)
- EPHB2 (EPH receptor B2)
- FAXDC2 (fatty acid hydroxylase domain containing 2)
- FGR (FGR proto-oncogene, Src family tyrosine kinase)
- FOXO4 (forkhead box O4)
- GBP2 (guanylate binding protein 2)
- GRN (granulin precursor)
- HBP1 (HMG-box transcription factor 1)
- HMOX1 (heme oxygenase 1)
- IDS (iduronate 2-sulfatase)
- IFRD1 (interferon related developmental regulator 1)
- IGBP1 (immunoglobulin binding protein 1)
- IGF1R (insulin like growth factor 1 receptor)
- IL15 (interleukin 15)
- IL20RA (interleukin 20 receptor subunit alpha)
- IRS2 (insulin receptor substrate 2)
- ISG20 (interferon stimulated exonuclease gene 20)
- KRT20 (keratin 20)
- KYNU (kynureninase)
- LETMD1 (LETM1 domain containing 1)
- LGALS3 (galectin 3)
- LXN (latexin)
- MAP3K8 (mitogen-activated protein kinase kinase kinase 8)
- MXI1 (MAX interactor 1, dimerization protein)
- N4BP2L1 (NEDD4 binding protein 2 like 1)
- NAMPT (nicotinamide phosphoribosyltransferase)
- NDRG1 (N-myc downstream regulated 1)
- NGRN (neugrin, neurite outgrowth associated)
- NPC1 (NPC intracellular cholesterol transporter 1)
- NR4A2 (nuclear receptor subfamily 4 group A member 2)
- NUPR1 (nuclear protein 1, transcriptional regulator)
- OLFML2A (olfactomedin like 2A)
- PAEP (progestagen associated endometrial protein)
- PAN2 (poly(A) specific ribonuclease subunit PAN2)
- PCP4 (Purkinje cell protein 4)
- PDCD4 (programmed cell death 4)
- PIK3IP1 (phosphoinositide-3-kinase interacting protein 1)
- R3HDM2 (R3H domain containing 2)
- RB1CC1 (RB1 inducible coiled-coil 1)
- RGCC (regulator of cell cycle)
- RIOK3 (RIO kinase 3)
- RNASET2 (ribonuclease T2)
- SAT1 (spermidine/spermine N1-acetyltransferase 1)
- SCG5 (secretogranin V)
- SEMA4C (semaphorin 4C)
- SERPINA3 (serpin family A member 3)
- SLC16A6 (solute carrier family 16 member 6)
- SLC35E2B (solute carrier family 35 member E2B)
- SMIM7 (small integral membrane protein 7)
- SNHG32 (small nucleolar RNA host gene 32)
- SOD2 (superoxide dismutase 2)
- SOX4 (SRY-box transcription factor 4)
- SPSB3 (splA/ryanodine receptor domain and SOCS box containing 3)
- ST3GAL5 (ST3 beta-galactoside alpha-2,3-sialyltransferase 5)
- ST6GALNAC2 (ST6 N-acetylgalactosaminide alpha-2,6-sialyltransferase 2)
- STMN2 (stathmin 2)
- SWAP70 (switching B cell complex subunit SWAP70)
- SYT1 (synaptotagmin 1)
- TAGLN (transgelin)
- TCIRG1 (T cell immune regulator 1, ATPase H+ transporting V0 subunit a3)
- TPP1 (tripeptidyl peptidase 1)
- TRAF5 (TNF receptor associated factor 5)
- TRD (T cell receptor delta locus)
- TSC22D3 (TSC22 domain family member 3)
- TYROBP (transmembrane immune signaling adaptor TYROBP)
- UCP2 (uncoupling protein 2)
- VAT1 (vesicle amine transport 1)
- VNN1 (vanin 1)
- YPEL5 (yippee like 5)
- ZNF277 (zinc finger protein 277)
- ZNF91 (zinc finger protein 91)

Decreased expression (94):
- PSME3 (proteasome activator subunit 3)
- TSPAN3 (tetraspanin 3)
- CAV2 (caveolin 2)
- MRPL12 (mitochondrial ribosomal protein L12)
- TNC (tenascin C)
- BNIP3 (BCL2 interacting protein 3)
- SCML1 (Scm polycomb group protein like 1)
- RANBP1 (RAN binding protein 1)
- LBR (lamin B receptor)
- NDUFA6 (NADH:ubiquinone oxidoreductase subunit A6)
- H4C3 (H4 clustered histone 3)
- LMO4 (LIM domain only 4)
- TIMM8B (translocase of inner mitochondrial membrane 8 homolog B)
- TIMM13 (translocase of inner mitochondrial membrane 13)
- FEN1 (flap structure-specific endonuclease 1)
- ACSL1 (acyl-CoA synthetase long chain family member 1)
- SFN (stratifin)
- CNN3 (calponin 3)
- LSM4 (LSM4 homolog, U6 small nuclear RNA and mRNA degradation associated)
- KRT14 (keratin 14)
- MYCBP (MYC binding protein)
- PON2 (paraoxonase 2)
- TGFBR2 (transforming growth factor beta receptor 2)
- ATP5MC1 (ATP synthase membrane subunit c locus 1)
- CA2 (carbonic anhydrase 2)
- S100A2 (S100 calcium binding protein A2)
- PDLIM2 (PDZ and LIM domain 2)
- PDAP1 (PDGFA associated protein 1)
- EPHA2 (EPH receptor A2)
- TAGLN2 (transgelin 2)
- POLR2L (RNA polymerase II, I and III subunit L)
- ENPP2 (ectonucleotide pyrophosphatase/phosphodiesterase 2)
- EIF4E (eukaryotic translation initiation factor 4E)
- LAMC1 (laminin subunit gamma 1)
- IMPA2 (inositol monophosphatase 2)
- ATP5MF (ATP synthase membrane subunit f)
- SDHC (succinate dehydrogenase complex subunit C)
- PRSS23 (serine protease 23)
- CTSH (cathepsin H)
- EBP (EBP cholestenol delta-isomerase)
- PGM1 (phosphoglucomutase 1)
- ARHGAP29 (Rho GTPase activating protein 29)
- ASPH (aspartate beta-hydroxylase)
- PPIC (peptidylprolyl isomerase C)
- SPINK5 (serine peptidase inhibitor Kazal type 5)
- NME1 (NME/NM23 nucleoside diphosphate kinase 1)
- MALL (mal, T cell differentiation protein like)
- UQCR10 (ubiquinol-cytochrome c reductase, complex III subunit X)
- HACD3 (3-hydroxyacyl-CoA dehydratase 3)
- DDIT4 (DNA damage inducible transcript 4)
- SLC16A3 (solute carrier family 16 member 3)
- CCL19 (C-C motif chemokine ligand 19)
- C1QBP (complement C1q binding protein)
- GINS2 (GINS complex subunit 2)
- RBX1 (ring-box 1)
- KRT5 (keratin 5)
- HSPD1 (heat shock protein family D (Hsp60) member 1)
- ENO1 (enolase 1)
- FLRT3 (fibronectin leucine rich transmembrane protein 3)
- ICMT (isoprenylcysteine carboxyl methyltransferase)
- CDC25A (cell division cycle 25A)
- PHB1 (prohibitin 1)
- KCNE4 (potassium voltage-gated channel subfamily E regulatory subunit 4)
- COA3 (cytochrome c oxidase assembly factor 3)
- ITGA6 (integrin subunit alpha 6)
- OAT (ornithine aminotransferase)
- NDUFA13 (NADH:ubiquinone oxidoreductase subunit A13)
- ELAVL1 (ELAV like RNA binding protein 1)
- MAP4K4 (mitogen-activated protein kinase kinase kinase kinase 4)
- LSM5 (LSM5 homolog, U6 small nuclear RNA and mRNA degradation associated)
- SDC1 (syndecan 1)
- DHCR24 (24-dehydrocholesterol reductase)
- SCD (stearoyl-CoA desaturase)
- MSMO1 (methylsterol monooxygenase 1)
- PCNA (proliferating cell nuclear antigen)
- HSPE1 (heat shock protein family E (Hsp10) member 1)
- SUB1 (SUB1 regulator of transcription)
- JPT1 (Jupiter microtubule associated homolog 1)
- TXN (thioredoxin)
- SLIRP (SRA stem-loop interacting RNA binding protein)
- SRSF3 (serine and arginine rich splicing factor 3)
- SRM (spermidine synthase)
- HIGD1A (HIG1 hypoxia inducible domain family member 1A)
- RAD51C (RAD51 paralog C)
- DKK1 (dickkopf Wnt signaling pathway inhibitor 1)
- LY6E (lymphocyte antigen 6 family member E)
- USP13 (ubiquitin specific peptidase 13)
- NDUFB6 (NADH:ubiquinone oxidoreductase subunit B6)
- DNAJB1 (DnaJ heat shock protein family (Hsp40) member B1)
- ECI2 (enoyl-CoA delta isomerase 2)
- CCND1 (cyclin D1)
- PLK1 (polo like kinase 1)
- PSMD1 (proteasome 26S subunit, non-ATPase 1)
- HMGCS1 (3-hydroxy-3-methylglutaryl-CoA synthase 1)
